Clofibric Acid-448 mg/kg in Corn Oil-Rat-Liver-3d
Rattus norvegicus, Enrichr library DrugMatrix

Set type: genes differentially expressed in rat or human cells and tissues after a compound
Resource: https://ntp.niehs.nih.gov/drugmatrix/

Up-regulated or higher (317):
Pnpla2, Acads, CES5, Eif5, Psmc1, Cpt1a, Ppp2ca, Kgd4, Klf6, Crot, Eif4a1, Immt, Clk4, Ugdh, Vnn1, Nedd8, Cox5a, Cyp3a23-3a1, Trappc13, Tspan12, Nptxr, Sub1, Apoa2, Inhbe, Dynll2,
Rbm39, Adora3, Mtarc2, Uso1, Acadm, Acsm2, Ebp, Ier2, Pxmp4, Sc5d, Gadd45a, Psme1, Mrpl16, Cidea, Atp5mc2, Cdc50a, Lsm5, Msmo1, Skic8, Slc25a30, Mrps7, Hmgcr, Acbd6, RGD1564906, Rps17,
Smim7, Grpel1, Zfp36, Hacl1, Ube2l6, Ube2b, Ywhah, Hsd17b6, Rps3a, Snrpel1, Macroh2a1, Dusp11, LOC120102456, Hprt1, LOC364802, Cyb5b, Nfe2l2, Eci3, Glod5, Ndel1, Pgrmc2, Sec11a, Sptbn1, Acsl3, Bckdhb,
Btf3, Emc6, Urah, Cela1, Fcgrt, Bag3, Sdhb, Psme2, Tmed7, Asxl1, Ephx1, Sdhd, Zwint, Ccl6, Sephs1, Cfl1, Acadl, Dstn, Zfp36l2, Mmp2, Aig1, Adi1, Zfp36l1, Ndufb11, Psma2,
Pon1, Prdx1, Serf2, C4bpb, Rbis, Ahcy, Mtus1, Acaa1b, Atf3, Acsl4, Rpl10, Mdh2, Gars1, Chkb, Adh1c, Mgst1, Ephx2, Cxcl9, Cstb, Bola3, Sds, Pdlim1, Srsf11, Acadvl, Chac1,
Tprg1l, Btg2, Rbp1, Marchf6, Rack1, Lyplal1, Npm1, Timcc, Nr1h4, Dpyd, Hsd17b2, Dennd5a, Serpina10, Vegfa, Hspb8, Gdf15, Tmem14c, Auh, Cct5, Psma5, Ppcs, Slc25a20, Ethe1, Ftcd, Cyp7a1,
S100a9, Cpt2, Acox1, Ebpl, Srd5a1, Myh9, Comt, Pdk4, Hmga2, Ldha, Ifrd1, Eif2s1, Anxa1, Ttc1, Dnajc15, Rad23b, Calm2, C1qbp, Cebpa, Osbpl9, Tnfrsf9, Ndufa5, Psma4, Me1, Atp5po,
Dhdds, Churc1, Fndc3a, Slc25a25, Cox14, Bzw1, Oas1k, Nudt7, Akr1d1, Abcb11, Pgam1, Rab11a, Atp1b1, Psmd2, Rnaset2, Cept1, Akr1c14, Erlin1, Zfp354a, Rps20, Sod1, Spp2, Haao, Junb, Cmbl,
Hadh, Pex11a, Ehhadh, Usp33, Hadhb, Slc27a2, Aldh3a2, Psma1, G0s2, Mrpl32, Cisd3, Uqcrc2, RGD1565157, Arf5, Akr1a1, Gsta2, Gtf2b, Adh7, Sult1e1, Fos, Coq3, Abcd3, Fads1, Psma6, SULT1C1,
Rpl12, Gdi2, Tacr1, Adh4, Itpa, Baat, Crat, Rps19, Tbce, Txn1, Acat1, Ndufa3, Rbm8a, Mcrip2, Rpl39, Mlycd, Cyp17a1, Psmc2, G6pc1, Dlat, Acsl1, Urod, Mrpl9, Nsdhl, UGT1A6,
Spcs3, Rps15, Bri3, Acaa2, Atp5mc3, Cpt1b, Pdcd6ip, Smpd1, Usp14, Wbp2, Cbr4, Use1, Enc1, Adtrp, Tcp1, Psmb7, Rab5if, Ccl2, Psmb3, Atp5pb, Jun, Vdac2, Orm1, Ndufs7, Herpud1,
Timm10, Dusp5, Sorbs1, Rnf139, Fads2, Ppp1cb, Popdc2, Chka, Fasn, Hspa8, Hnrnpm, Ldhal1, Gfm1, Tfam, Pkib, Rheb, Slc3a2, Usp18, Slc38a2, Cyb5a, Fabp7, Decr1, Pcbp1, Nlgn2, S100a4,
Diaph1, Hspe1, Ndufb8, Retsat, Sar1b, Cd36, Suclg1, Cavin3, Cyp2a2, Pgcka1, RGD1561181, Cyp2c22, Sccpdh, Tbca, Pnpt1, Slc22a18, Irf7

Down-regulated or lower (283):
Wdr83os, Cpn1, Map2k5, Nrep, Cp, Scp2, C13h1orf115, Asgr2, Serpina3n, Aldh6a1, Serpini2, Adra2b, Rcbtb2, Nme2, Hp, Slc38a3, Klkb1, Lrp1, Stmn1, Arap1, Lcat, Cyp4f6, Katnbl1, Col18a1, Tmem205,
Tpsb2, Plg, Abcc6, Cxcl12, Pxmp2, Copz1, Atp5f1a, Plbd2, Adipor2, Azgp1, Dcxr, Apoc1, Tmbim6, Pck1, Fmo1, Unc5a, Hoga1, Itih3, Slco2b1, Fbxo9, Mif, Cd302, Cdc42, Pdia3, Bkgd,
Eef1b2, Snrnp25, Serping1, Wfdc2, Tram1, Clta, Ces1c, Uqcrh, Hspa5, Rps7-ps20, Lsr, Pttg1ip, Oxa1l, Cyp2e1, Ctsc, Kcna2, Inmt, Depp1, Hsd17b10, Dhrs1, Gstm1, Gsta3, Slc25a10, Rpl6, Gmppa, Lamp1,
HSD3B, Pgap6, Mpp1, Apcs, Park7, Lamtor4, Htra1, RGD1309362, Alb, Manf, Pigr, Prph, Nme3, Ccl22, Ip6k1, Sert1, Wbp1l, Cideb, Abat, Ppdpf, Cpb2, Ibsp, Serpina3c, Hsbp1, Selenop,
Anapc11, Gnmt, F10, Rps8, Ddc, Rpl32, Khk, Srsf5, Isca2, Hrg, Rarres2, Lypla1, Ces1e, Fahd2a, Slc66a2, Pdia5, Rpl29, Tsc22d1, Abi1, Vtn, Csrp1, Nt5e, Ppp1ca, Ugp2, Selenow,
Fam162a, Slc22a7, Agt, Napa, Nit1, Tmem176a, Mgmt, Atp5f1c, Pts, Fcna, Ubl4a, Mrpl27, Etfb, Fabp1, Stac3, Pc, Ttn, Selenbp1, Swi5, Slc22a1, Anapc5, Acp3, Hao2, Rpl23, Gc,
Pccb, Atp5mc1, Icam1, Arg1, Gcgr, Ndufs6, C1qb, Ang, Gabarap, Echs1, Sult1a1, Rnase4, Abhd14b, Pacc1, Serpind1, Abca8a, Nop10, Slc37a4, H1f0, Stard10, Cd14, Cyp1a2, Sigmar1, Ran, Rrp7a,
Prodh1, Cfi, Cdo1, Pnp, Slpi, Ndufs2, Ppp1r3c, Lipc, Dio1, Mtarc1, Os9, Mgat4b, Emc3, Tspan31, Prodh2, Tln2, Rpl35a, Insig2, Avpr1a, Tubb4b, Dnajc3, Notch2, Erp29, Tmem150a, Serpina3m,
Mal2, Pabir1, Pah, Cxxc5, Banf1, Rps5, Eef1g, Sdf2l1, Hand1, Gda, Dhrs3, Stmp1, Bach1, Tmem97, Sumo3, Pgrmc1, Psmb4, P4hb, Masp2, Asic3, Apoa5, Tpt1, Fth1, Pon2, Fkbp11,
Crym, Gamt, Atp6v0b, Rida, Pkig, Tst, Rcl1, Cox7b, C3, Mpc1, C9, Acly, Kmo, Hibadh, Thada, Fgb, Nlrp6, Apoa1, Gbe1, Rpl18, Dgat2, Pth2r, Cyp2c6, Fetub, Mrps5,
Arhgef19, Apoe, Cth, Mrps25, Osgin1, Pklr, Ca3, As3mt, Itih4, Serp1, Raly, Ndufb7, Cyp2c11, Tmed2, Lman1, Ctdsp1, Ypel3, Tmem256, Carhsp1, Ak3, Shmt2, Cyp3a18, Hebp1, Amfr, Plau,
Dnase1l3, Dpys, Cisd1, Sparc, Ppa1, Sephs2, Hypk
